Organism: Homo sapiens
Source: Enrichr library Table Mining of CRISPR Studies
Set type: hits from tables of published CRISPR screens

Genes (12):
- SLC35A2 (solute carrier family 35 member A2)
- FLNA (filamin A)
- MTOR (mechanistic target of rapamycin kinase)
- TSC1 (TSC complex subunit 1)
- TUBB2B (tubulin beta 2B class IIb)
- GNAQ (G protein subunit alpha q)
- TSC2 (TSC complex subunit 2)
- AKT1 (AKT serine/threonine kinase 1)
- AKT3 (AKT serine/threonine kinase 3)
- PAFAH1B1 (platelet activating factor acetylhydrolase 1b regulatory subunit 1)
- DEPDC5 (DEP domain containing 5, GATOR1 subcomplex subunit)
- DCX (doublecortin)

Gene set: Epileptic disorder somatic mutations related, PMC6199569 (Table1)
Study: PMC6199569
